Set: BRD-K08558441
Species: Homo sapiens
Database: Harmonizome dataset LINCS L1000 CMAP Chemical Perturbation Consensus Signatures
Set type: small molecule perturbation
Association: gene-small molecule associations by differential expression of gene following small molecule perturbation
Measurement: gene expression by L1000 assay

Increased expression (235):
BPHL CHPF SEM1 ACOT8 HMGCL NDUFA3 CDKN1C MXD4 DOK2 RENBP RBFOX1 LDB1 GET3 NR1H2 TNNC2 SELENOW UROS UBE2L6 CD79B IL16 CTSF TNNT1 GCAT PINLYP BBLN
GADD45B RAB4B S1PR4 ERI3 COMMD9 MICU1 TBC1D17 SNAP29 CSF3 DNPEP CPA2 GNG7 SNRPD2 GNS QPRT HDAC5 KLHL24 NCDN BCL2A1 COX5B MYOZ1 ULK1 ACTA1 MT1E MOSPD3
PLA2G6 NR4A1 YIPF3 LAGE3 SMARCD2 C5AR1 ARF5 NUCB1 GRAP KDM6B PTPRCAP CNNM2 TSPAN14 RIMS3 ZNF467 ANKZF1 MT1G FGF13 FBLN2 KIT MEA1 CTSA RRAS RAB8B FFAR3
MGMT REG1B GAMT TUBA1A ATP5ME MRPL2 MT1M ICAM5 CST3 OSBPL9 IFT27 IFITM1 PLPPR4 ABHD4 ATG13 KIAA0319L GDI1 SIRT2 SPSB1 RPL28 TRPM4 OGDHL H2AC25 TXNIP COX7A2L
C1orf50 MFGE8 PLEKHO2 LMBR1L PBXIP1 EVX1 SPINT1 TPM3 TRIT1 CFDP1 ITM2A FARS2 GMPPA IDS GCA ASIC2 SLC25A23 CYTH4 ARHGAP4 NSG1 SSX3 SSR4 TNFAIP6 OCEL1 PAPSS2
EGLN2 NPPB DNAJC8 TNNI1 CORO1A RASGRP2 MT1HL1 SOD3 PSTPIP1 LILRP2 DNAJC4 CCDC106 PPP1CA ICAM4 MRPS18A SLC2A3 MSC HADHA MYL11 GRIK5 MON1B CALHM2 SIRT5 VRK3 RAB31
TTTY15 KLHDC3 CCL21 NTAN1 UNC13A TNNT3 PLD3 OSBPL8 ASIP FPR1 SOCS3 CKM LGALS8 XPNPEP2 VEGFB RARA GUK1 TIMP2 NT5DC2 EGR1 AIP LILRA2 RASL11B KIF3C GAS7
RAD9A FXYD1 MSRB2 RYBP CYB5R1 TMEM160 THYN1 GRAP2 NDUFB7 DPT PCSK1N IKBKG AKR1A1 SUPT4H1 CFP PDPN PRDX2 MMP17 SERF2 TMEM222 GMFG DVL2 MYH3 NDUFV1 SLC35H1
TSPAN13 PRKCB MYL2 CR1 ABHD8 NDUFB8 TUBA4A APOA1 LGALS2 TRAPPC2L NOVA2 ATG101 GSDMD SSBP3 IFI6 JUNB GRB2 TNNI2 SKAP2 MYL5 TSNAX S100A13 WASL PROC APOA4
REX1BD SH2D3C ZBTB16 HAPLN2 CRYBB1 RAP1GAP SYT1 CHKA RARRES2 LIN7B

Decreased expression (283):
GOSR1, TRIP11, ZNF180, CBFB, ROCK2, SFMBT1, DUSP4, IKBKB, IL13RA1, RAI14, UBA5, RABEP1, PER3, MOB1A, WEE1, ARHGEF12, BAZ1A, CDK2, FCHSD2, SLC16A6, GGA2, ZNF43, RAB27A, GRIA2, ZNF239,
ZNF274, NUP205, ARSJ, MCM3AP, PPP2R3A, ZC3H7A, SEC24B, ZNF107, GCLM, EIF4G2, DDX3X, FAT1, MET, ENTR1, TCERG1, RRM1, ZSCAN32, PLS3, ANKRD17, TASOR2, FUBP3, SPRED2, ZNF112, CTNNAL1, EEA1,
USP12P1, SH2D4A, IPO7, RANBP2, QTRT2, RPL13P5, HNRNPD, FAM120A, BMI1, PPP1R3C, GSPT1, WDR82, SLTM, DDX18, ZEB1, BAG5, HLA-DRB6, TFDP1, PRPSAP1, MDFIC, GBE1, ST8SIA1, SON, MBTPS2, TRAF3,
PCNP, TCEA1, FARP1, INPP1, NEDD4L, SOX9, CUL4A, UBA6, PUM2, ANO1, ARIH2, STEAP3, GTPBP4, TRAPPC10, NEK4, PARP4, MTOR, SPDL1, ZNF702P, RANBP6, RRN3, MED17, TLR3, PTPN12, MAN2B1,
TEX15, MYBL1, HERC2, ALMS1, MCM10, SOCS6, SNX13, PRKD3, CDC50A, SMCHD1, DKC1, CRIM1, RBBP7, SLC5A4, SIPA1L1, ATR, IPO5, ZBTB40, CLEC16A, STAM2, CMPK1, KIF15, AKT1, URB2, ZFP37,
POLQ, PTPRK, TMEM43, ATXN8OS, UBQLN2, GM2A, BCLAF1, ITPR1, AKAP11, UBXN4, ZBED5, FBXW11, ADGRG6, ZFR, SLCO1B3, CCDC82, UBE2A, OR1E1, NUP98, KIF5C, DESI1, IKZF2, QRICH1, SLC20A2, PDS5A,
CDC7, FANCI, RRP1B, PHF10, NETO2, UGGT2, BCAR3, ACTR2, SYNC, HNRNPK, RNH1, CYFIP1, ABCE1, KIF23, ATM, SENP6, CCNT2, ELK3, POP1, RBM26, R3HDM1, AFF4, SIRT7, INTS9, SPTBN5,
EREG, ANAPC1, GRSF1, CHST10, NR2F1, IQGAP1, NEK9, ANKLE2, OPA1, CD84, TUBGCP3, RUFY1, POGK, KIF24, ATAD5, GDAP2, MTMR1, PRELID3B, USP34, DARS2, CDCP1, RBM41, CNTRL, GLE1, APPL1,
GPD2, NHLRC2, CCDC7, CELSR1, BZW1, SEPTIN10, ZC3H11A, PAXIP1, HSPA9, DDAH1, TSN, ZNHIT6, DLK2, NAA15, IBTK, PROZ, RB1, NOTCH2, PTPN11, RAP2C, CLIP1, PCNX4, USO1, OBI1, ILF3,
SACS, LMNB2, RNF111, MTCL1, DDX46, ZNF395, ZNF302, ZNF623, USP47, TRMT11, PALB2, SEC23IP, EIF4H, PAM, KLHL20, TAS2R4, LRIG1, PDE4B, PGK1, BUB3, EOGT, G6PC2, GTF3C2, LOC155060, SUSD5,
KCTD9, ACTR3B, MGAM, TNFAIP1, XPC, LYN, DHX9, EP400, BRWD1, MAN1A2, MSN, AQR, DNAJC16, UBP1, LARP4B, MECOM, ZNF85, FGF4, KPNA1, TASOR, DOCK9, ARHGAP11A, RREB1, CEP170B, FAF2,
OSBPL11, GOLGA4, ADAM9, SLC27A6, API5, GPHN, PSME4, RBL1
